Set: CPC007 HT29 6H-ncgc00188530-01-10.0
Species: Homo sapiens
Database: Enrichr library LINCS L1000 Chem Pert
Set type: genes differentially expressed after treatment with a drug or compound
Resource: https://clue.io/

Up-regulated or higher (63):
- ABHD2 (abhydrolase domain containing 2, acylglycerol lipase)
- ADCYAP1 (adenylate cyclase activating polypeptide 1)
- ADRA1A (adrenoceptor alpha 1A)
- ADRB3 (adrenoceptor beta 3)
- AKR1B1 (aldo-keto reductase family 1 member B)
- ALDH3A1 (aldehyde dehydrogenase 3 family member A1)
- ALDH3A2 (aldehyde dehydrogenase 3 family member A2)
- ALDOB (aldolase, fructose-bisphosphate B)
- ANK1 (ankyrin 1)
- ANKRD12 (ankyrin repeat domain 12)
- APEH (acylaminoacyl-peptide hydrolase)
- APOE (apolipoprotein E)
- ATP13A1 (ATPase 13A1)
- B3GALT1 (beta-1,3-galactosyltransferase 1)
- BCAT2 (branched chain amino acid transaminase 2)
- BNC2 (basonuclin zinc finger protein 2)
- C5 (complement C5)
- C6orf62 (chromosome 6 open reading frame 62)
- CALM3 (calmodulin 3)
- CASP1 (caspase 1)
- CCL25 (C-C motif chemokine ligand 25)
- CD40 (CD40 molecule)
- CD81 (CD81 molecule)
- CD93 (CD93 molecule)
- CFH (complement factor H)
- CLN3 (CLN3 lysosomal/endosomal transmembrane protein, battenin)
- COX7B (cytochrome c oxidase subunit 7B)
- CRBN (cereblon)
- DICER1 (dicer 1, ribonuclease III)
- DNAI2 (dynein axonemal intermediate chain 2)
- DOCK6 (dedicator of cytokinesis 6)
- EDEM3 (ER degradation enhancing alpha-mannosidase like protein 3)
- EP300 (EP300 lysine acetyltransferase)
- FN1 (fibronectin 1)
- FOXC2 (forkhead box C2)
- HEBP1 (heme binding protein 1)
- HLF (HLF transcription factor, PAR bZIP family member)
- HLTF (helicase like transcription factor)
- HSP90B1 (heat shock protein 90 beta family member 1)
- HSPH1 (heat shock protein family H (Hsp110) member 1)
- IGHM (immunoglobulin heavy constant mu)
- INVS (inversin)
- ITGB5 (integrin subunit beta 5)
- ITGB6 (integrin subunit beta 6)
- KLHL21 (kelch like family member 21)
- LAMB4 (laminin subunit beta 4)
- LOXL1 (lysyl oxidase like 1)
- LYRM1 (LYR motif containing 1)
- MAP2K4 (mitogen-activated protein kinase kinase 4)
- MELK (maternal embryonic leucine zipper kinase)
- OR10J1 (olfactory receptor family 10 subfamily J member 1)
- PMM2 (phosphomannomutase 2)
- PODNL1 (podocan like 1)
- POLD4 (DNA polymerase delta 4, accessory subunit)
- PTK2B (protein tyrosine kinase 2 beta)
- REG1CP (regenerating family member 1 gamma, pseudogene)
- RETREG2 (reticulophagy regulator family member 2)
- RNF34 (ring finger protein 34)
- SMC1A (structural maintenance of chromosomes 1A)
- SYNGR3 (synaptogyrin 3)
- TMEM258 (transmembrane protein 258)
- VIPAS39 (VPS33B interacting protein, apical-basolateral polarity regulator, spe-39 homolog)
- YJU2 (YJU2 splicing factor homolog)

Down-regulated or lower (17):
ASGR2, ELF4, OXCT1, BRCA2, TACC2, BCLAF1, IREB2, PDE4DIP, EEF1D, KRT31, EFNA4, IRF1, TNFRSF25, AGPAT1, CTAG2, ANGEL2, GZMK
